Gene set: phensuximide-2960
Species: Homo sapiens
Database: Harmonizome dataset CMAP Signatures of Differentially Expressed Genes for Small Molecules
Set type: small molecule perturbation
Association: gene-small molecule associations by differential expression of gene following small molecule perturbation
Measurement: gene expression by microarray

Increased expression (100):
LOC100287590, RPA4, HPS1, ANKRD6, EPHB6, SH3BP2, MTA2, ALPK1, HCFC1R1, TSR3, BARX1, SNAPC5, MVP, MYBPH, ALDH3A2, GDPD5, XIAP, HDGFL3, ISG20L2, SLC6A6, AFDN, SH2B1, NAGPA, SRPK2, SMAD3,
ENTPD7, NUP88, CSRP2, SYNM, UGCG, RASAL2, TLN2, EPHB4, CA11, BMP1, PHF1, MXD3, RBM34, CLEC4E, WNT6, REPS2, OSBPL2, ERN2, DHODH, ZBTB18, MRNIP, FHL1, H2AX, LHPP, DDX31,
INO80B, PIDD1, AGAP2, ADAMTS1, XPNPEP2, SHB, DGCR8, MID1, SMPD2, OAZ3, RRP9, C1QTNF1, FAAP100, LIME1, ENTPD1, SCNN1A, MYOZ3, BUB1, ZNF609, CDC14A, TRAM2, RASGRP2, MTRR, OVGP1, GIT1,
HOMER3, SLC11A1, USB1, ESRRA, RAB6A, GLI3, ATP2A2, ZNF79, GAS2, SSPN, H3C8, SYMPK, ALDH7A1, TFAP4, TTC23, MR1, EPHB2, IFT140, MARS1, UNC13B, MVK, CHD9, GYG2, ST3GAL6, NCAPH2

Decreased expression (100):
A2M, AAAS, AEN, ANAPC2, AOAH, APOBEC3C, ARAP3, ATG9A, BCORL1, BLVRB, C1QTNF3, C22orf46P, C3, C5, CD320, CES3, CHMP6, CHRNB1, CIAO3, CREB3, CST3, CX3CR1, CYP17A1, CYSLTR1, DDX43,
DHRS3, DHRS9, DUSP8, DZANK1, FAM204A, FBXL7, FHIT, FKBP9, GEM, GID4, GNG7, GNL3LP1, GPATCH3, GPR22, GPR27, H1-6, H2AC8, H2BC17, IFIT1, IFNA14, IFT81, IL11RA, IL4R, IPPK, KLF13,
KPTN, LINS1, LZTS3, MACF1, MANSC1, MAPKBP1, MMP2, MX1, NCS1, NECAP2, NFE2L3, NKX3-2, ODF2, PAQR4, PARP11, PGGT1B, PKIG, POM121, POMZP3, POU2F1, PPFIA4, PROS1, RNF122, RNF2, SCAMP4,
SCAMP5, SERPINE2, SLC2A9, SLC38A12, SLC3A1, SMARCAL1, SMYD5, SPAG4, SPATA20, SPI1, STAG3L4, SUV39H2, TAB1, TBC1D19, TCTN2, TEDC2, TLR6, TMEM140, TPM3, TRAF6, VN1R1, XKR8, ZDHHC24, ZNF493, ZNF606
